Organism: Mus musculus (genes given as human orthologs)
Source: ChEA3 benchmark signatures
Content: genes that go down after a single transcription factor is knocked out, knocked down or overexpressed (GEO study)

Genes (277):
ABCB10, ABHD11, ABHD14B, ABITRAM, ABRACL, ACADS, ACOT13, ACOT9, ADCY7, ADGRL2, ADI1, ADPRM, AFAP1, ALDH9A1, ANXA3, AP2S1, ARHGAP9, ARHGDIB, ARL3, ARL6IP4, ARL6IP5, ATP11B, ATP5MF, ATP5MK, ATP6V0C,
ATP6V1D, BAG6, BANF1, BIN1, BLMH, BNIP3L, CALM3, CCDC90B, CCNH, CD24, CD47, CD81, CDC123, CEBPZOS, CERCAM, CHCHD1, CHDH, CHST13, CINP, CKS2, CLDN25, CLK3, CMAS, CNN2, CNN3,
COMMD9, COPE, COQ7, COX7A2, CSF2RBP1, CSNK2B, CSRNP2, CTSE, CTSG, CTSH, CXCR4, CYB561D2, CYB5R4, CYBA, CYCS, CYRIB, CYTIP, DAZAP1, DBI, DDX39A, DDX3Y, DHCR7, DHX30, DMKN, DOCK9,
DPH5, DSTN, DYNLL1, DYNLRB1, ECI1, EDF1, EFHD2, ELOB, ELOVL5, ENTPD4, ESCO1, ETFB, EXOSC9, FAM107B, FCGR3A, FKBP3, FSTL3, G3BP1, GAR1, GAS5, GDAP2, GGA2, GLRX, GNG10, GPX1,
GSTM1, GTF2F2, H2AJ, H2BC13, H2BC21, HINT2, HP, HPSE, HSD11B1, HSPE1, IFNGR1, IGF2BP2, IL22RA2, IMMP1L, KBTBD4, KCTD10, LAMTOR3, LAPTM4B, LGALS1, LONRF1, LSM6, MAN1C1, MANBA, MANF, MAP4K1,
MAPKAPK3, MED21, MED7, METTL3, MGAM, MICU2, MIEF2, MIER3, MND1, MPC1, MRM3, MRPL20, MRPL52, MRPS16, MRPS18C, MRPS24, MRTO4, MS4A3, MSRB1, MTAP, MTARC2, MTM1, MTMR9, MXI1, MYL6,
NARS1, NAXE, NCF4, NDUFA13, NDUFA5, NDUFB10, NDUFB3, NDUFB7, NDUFS3, NDUFV3, NECAP1, NHERF1, NME2, NMI, NOA1, NSMCE1, NT5C, OLR1, OPTN, OSTC, PARK7, PCNA, PCNP, PDCD6, PDF,
PDIA4, PET100, PF4, PFDN2, PFDN5, PGD, PGLYRP1, PHF13, PHGDH, PIGQ, POGLUT1, POLDIP3, POMP, PPP3CA, PPTC7, PRDM4, PRDX5, PRMT5, PROM1, PRTN3, PSMA3, PSMB5, PSMD14, PSMG1, PTGR1,
RELA, RHOB, RIDA, RNF7, ROMO1, RPL14, RPL18, RPL18A, RPL19, RPL21, RPL32, RPL36, RPLP0, RPLP1, RPS2, RPS6, RPS6KA1, RPS7, RPS8, RPS9, RSBN1, RSRP1, RUVBL1, S100A8, SACM1L,
SAMM50, SAR1B, SARS1, SDF2L1, SEC13, SEC61G, SELENOW, SERF2, SERPINE2, SF3A2, SGMS2, SIRT6, SLC16A1, SLC22A3, SLC28A2, SLC39A11, SLC75A1, SMARCD2, SMDT1, SNAPIN, SNHG6, SNRPB, SNRPF, SNX5, SPATA13,
SPCS3, SRGN, SRP9, SURF4, SYCE2, TAF5, TAF9, TALDO1, TIAL1, TIFAB, TIMM23, TMEM18, TMEM234, TMEM256, TMEM86A, TMEM97, TMSB4X, TRIM25, TRNAU1AP, U2AF1, UBXN1, UCHL3, UFC1, XTBD1, YPEL5,
ZBTB22, ZNHIT1

Experiment: TET2 KO MOUSE GSE27816 CREEDSID GENE 458 DOWN
